Organism: Mus musculus
Source: Enrichr library Aging Perturbations from GEO
Set type: genes differentially expressed between older and younger samples
Resource: http://www.ncbi.nlm.nih.gov/geo/

Up-regulated or higher (418):
2200002D01Rik, 2700079J08Rik, 2810487C13Rik, 4122401K19Rik, 4833411C07Rik, 4930459C07Rik, 4930480G23Rik, 4932439E07Rik, 9030619P08Rik, AA414992, AB124611, Abcb1a, Acnat2, Acot3, Acsl3, Adam11, Adamdec1, Adgre1, Adgre4, Adgrg2, AI464196, AI607873, Aif1, Akr1b1, Apcs,
Apoa4, Apol11b, Apol9b, Arhgdib, Arrdc3, As3mt, Asns, Atp11a, Atp6v0d2, AW112010, B3galnt1, B3gnt9, Basp1, Bbc3, BC037032, BC048546, Bgn, Bik, Blnk, Bst2, Btg1, C1qa, C1qb, C1qc, C730027H18Rik,
C730036E19Rik, Ca3, Cadm4, Calhm6, Calm3, Capg, Capn8, Ccdc122, Ccl6, Ccn2, Cd14, Cd207, Cd300lb, Cd52, Cd5l, Cd68, Cd74, Cd83, Cd9, Cdr1os, Celsr1, Cfp, Chaserr, Cidea, Cirbp,
Ckb, Clca1, Cldn10, Clec1b, Clec2d, Clec4a2, Clec4a3, Clec4n, Clec7a, Clpx, Coro1a, Cotl1, Cry1, Crygn, Csad, Csprs, Ctf1, Ctla2b, Ctsc, Ctss, Cxcl1, Cxcl13, Cxcl14, Cxcr4, Cyb561,
Cyba, Cybb, Cygb, Cyp26a1, Cyp2b9, Cyp3a13, Cyp4f37, D130043K22Rik, D18ERTD232E, Dach2, Dclk3, Depp1, Dipk1a, Dmac1, Dmrta1, Dnajc12, Dnase1, Dntt, Dpy19l3, Dsc2, E2f7, Ear12, Efemp1, Efna1, Egr1,
Ehbp1l1, Lbp, Enpp1, Esm1, Esr1, Eva1b, F8a, Fabp7, Fam120aos, Fam47e, Fasn, Fcer1g, Fcgr3, Fgf21, Fgl1, Filip1l, Fitm1, Fmn1, Fos, Fpr2, Fthl17a, G0s2, Gas1, Gbp3, Gbp8,
Gca, Gdf10, Gdf15, Gem, Ggh, Gm10401, Gm14288, Gm15085, Gm4354, Gm4924, Gm5643, Gm7969, Gna14, Gnai1, Gpc1, Gpr31b, Gpr65, Gpx3, Grk5, Grm8, Gsn, Gstm5, Gvin1, Gypc, H2-Aa,
H2-Ab1, H2-Eb1, H2-Q6, H2-Q7, H2ac23, H4c2, Hao2, Hbb-b2, Hcls1, Hddc2, Hexb, Hmox1, Hnmt, Hsf2bp, Icam1, Id4, Ifi209, Ifi27, Ifi27l2a, Ifi27l2b, Ifi47, Ifit1, Ifit3, Ifitm1, Ifitm6,
Ifnar2, Igha, Ighg, Ighg1, Ighg2b, Ighm, Igkv12-46, Igkv6-23, Igkv8-30, Iglc2, Iglc3, Il18bp, Il1rn, Il2rg, Ildr2, Irak3, Irf7, Islr, Isyna1, Itgam, Itgb2, Itpripl2, Jchain, Jun, Kcnt2,
Klk1b4, Klra17, Lcn2, Lgals1, Lgals3, Lgalsl, Lgmn, Lhx2, Lilrb4a, LOC100038947, LOC100041885, LOC100048499, LOC100503923, LOC100505274, LOC433053, Lrtm1, Lsm10, Ly6a, Ly6e, Ly86, Lyz1, Lyz2, Mamdc2, Manba, Marco,
Marveld2, Meg3, Mfap1a, Mid1ip1, Mmp14, Moxd1, Mpeg1, Ms4a4c, Ms4a4d, Ms4a6d, Mtnr1a, Mustn1, Nmi, Naip2, Naip5, Nap1l3, Nat8, Nat8f5, Ncf4, Nebl, Nfkbiz, Noct, Ear2, Oasl2, Obp2a,
Ocstamp, Olfm3, Olfml1, Olig1, Or2ag2b, Orm1, Orm2, Orm3, Osgin1, P2ry14, Paqr9, Parp16, Pcnx4, Pdgfc, Pdk4, Pira1, Pkhd1, Pla2g15, Plac8, Plce1, Plekhb1, Plscr2, Pltp, Pmaip1, Pmvk,
Polg2, Pou2af1, Ppp1r14a, Prex1, Prg4, Prnp, Pros1, Prtn3, Psmb8, Pth1r, Raet1a, Rbp1, Rexo4, Rfx4, Rhpn2, Rin2, Rnd2, Rnf125, Rnf135, Ropn1l, Rorc, Rpp40, Rras, Rtp4, S100a11,
S100a4, S100a8, S100a9, S1pr5, Saa1, Saa2, Saa3, Samd9l, Sat1, Cd36, Scd1, Selenom, Septin4, Serpina12, Serpinb1a, Serpinb6a, Serpinb6b, Sh3bgrl3, Sh3yl1, Shisa5, Siah2, Slc13a3, Slc15a3, Slc16a12, Slc16a7,
Slc17a5, Slc22a3, Slc28a2, Slc3a1, Slc41a2, Slc66a3, Slfn4, Slfn8, Slfnlnc, Smoc2, Snai2, Snca, Soat1, Sparcl1, Spata6l, Spsb4, Sucnr1, Sult1e1, Susd1, Syt9, Tatdn2, Tbc1d4, Tcf21, Tcf4, Tex12,
Tgfbi, Tgif1, Tgm1, Tifa, Tm6sf2, Tmem176a, Tmem176b, Tmem254, Tmem45b, Tmem51, Tmem53, Tmsb4x, Tnfsf13, Tnnc1, Tnxb, Trem3, Treml4, Trim30d, Tstd1, Ttc9b, Tusc1, Txnip, Tyrobp, Vim, Vnn1,
Vrk2, Vsig4, Wfdc17, Wfdc2, Wnt5b, Xaf1, Xlr3b, Xlr4c, Zbp1, Zfp146, Zfp268, Zfp36l1, Zfp385a, Zfp979, Zfp982, Zfp991, Zfta, Zmat1

Down-regulated or lower (182):
Gadd45g, Thbd, Hsd17b2, Mfsd2a, Slc39a4, Shld2, Dmbt1, Sds, Onecut1, Ciart, Creb3l2, Trib3, 9630013D21Rik, Dbp, Aox3, Ccnj, Azin1, Plk3, Hsd17b6, Larp4, Acsm3, Hsph1, Etnk2, Efhd2, Rcan1,
Upp2, Socs2, Zbtb16, Ces2c, Csrnp1, Tuft1, Pfkfb3, Ca14, Map3k5, Tnfrsf12a, B430316J06Rik, Fam107a, 6030422H21Rik, Narf, Serpina4-ps1, Bcl3, Cers6, Gmppb, 5033430I15Rik, Nol8, Gigyf2, Gja4, Hspa1b, Retsat, Lrrc59,
Nr4a1, Kcnk5, Nlrp12, Usp2, Slc43a1, Piga, Ces4a, Zyg11a, Rnase2a, Gin1, Grhl1, Dact1, Ctps1, Megf9, Wdfy1, Maff, Cyp2c55, Cyp4a10, 4930455H04Rik, Acot1, Chordc1, Tns1, Creld2, St3gal5, Mcm10,
Kctd15, Pptc7, Gm3579, Cdh1, Akap12, Dnajb9, Retreg1, Zfp518a, Apbb3, Rasgef1b, Btg2, Slc39a14, Nr1d1, Lpin1, Lifr, Manf, Trpv1, Ppp1r3g, C9orf72, Ppargc1a, Alas1, Mafb, Asic5, Hycc2, Spata2l,
Gpr146, Wsb1, Degs1l, Mbd1, Neat1, Tceal8, 9230104K21Rik, Igfbp1, 1110020C17Rik, Snhg3, Foxa1, Grem2, Rcl1, Hs6st1, Syvn1, Foxq1, Atf3, Abcc3, Dnaja1, Keg1, Lyve1, Slc25a22, Rapgef4, 1810055G02Rik, Actg1,
Cyp8b1, Nnt, Cks1b, Rell1, Bcl2l1, Chic2, Eppk1, Xbp1, Gpcpd1, Slc25a30, Tnfaip6, Cish, F11, Kti12, Snord47, Chlsn, Sel1l3, Shb, Cbfb, Cd163, Ifrd1, Ppan, Mpzl2, Slc25a25, Ces2b,
Dusp4, Fkbp5, Foxa3, Srxn1, Adgrf1, A1cf, Serpina9, Tiparp, Il1r1, Ddit4, Ugt2b38, Slc25a51, Hectd2os, Slc35c1, Myc, Pim3, Arhgef37, Slc7a2, Acads, Serpine1, 2700012I20Rik, Cry2, Mknk2, Sco2, Ugt2b37,
Sec23b, Cyp2b10, Ppl, Mir17hg, Cdkn1a, Phlda1, Coq10b

Gene list: Mouse liver 6 months vs 26 months GSE20426 aging:374
Study: GSE20426
